Organism: Homo sapiens
Source: Harmonizome dataset Carcinogenome Chemical Perturbation Carcinogenicity Signatures
Set type: small molecule perturbation
Association: gene-small molecule perturbation associations by differential expression of gene following small molecule perturbation
Measurement: gene expression by L1000 assay

Increased expression (20):
- CDPF1 (cysteine rich DPF motif domain containing 1)
- CHMP6 (charged multivesicular body protein 6)
- UBQLN2 (ubiquilin 2)
- NOTCH1 (notch receptor 1)
- CYCS (cytochrome c, somatic)
- HERC6 (HECT and RLD domain containing E3 ubiquitin protein ligase family member 6)
- PPP1R13B (protein phosphatase 1 regulatory subunit 13B)
- GATA3 (GATA binding protein 3)
- ATP11B (ATPase phospholipid transporting 11B (putative))
- ZNF589 (zinc finger protein 589)
- PRR15L (proline rich 15 like)
- CHN1 (chimerin 1)
- PMM2 (phosphomannomutase 2)
- DDX42 (DEAD-box helicase 42)
- SNX7 (sorting nexin 7)
- KIF20A (kinesin family member 20A)
- TIMM17B (translocase of inner mitochondrial membrane 17B)
- MTX2 (metaxin 2)
- RFTN1 (raftlin, lipid raft linker 1)
- COQ9 (coenzyme Q9)

Decreased expression (25):
VAT1, ZNF586, CD320, FABP5, TARBP1, CDC20, LDHD, ZW10, CCNB2, EGF, LSM5, TBP, ITGB1BP1, FBXL12, SLC35F2, TRAPPC6A, ARID4A, UBAP1, PCBP4, HYOU1, MXRA8, EPCAM, CD4, PXDNL, STXBP1

Set: CRCGN014_HEPG2_24H:E08
UnTrt perturbation at 24 h in HEPG2 (Carcinogenome)
